Organism: Homo sapiens
Source: Harmonizome dataset Tahoe Therapeutics Tahoe 100M Perturbation Atlas
Set type: drug perturbation
Association: gene-drug perturbation associations by differential expression of gene following drug perturbation
Measurement: gene expression by RNA-seq

Increased expression (100):
MYH9, HSP90AB1, NAMPT, DCBLD2, SPARC, MSN, PABPC1, GAPDH, PCBP2, EEF2, NAV2, RPS12, EEF1A1, ELL2, TNIP1, AKAP12, CD44, LAMP2, STAT1, RPS2, FLNB, UBC, GOLGA4, NPM1, RPS6,
RBMS3, FNDC3B, RTN4, SRRM2, PRRC2C, TRIO, SERPINE1, STC1, FLNA, RPS27A, EGR1, DST, COL8A1, POLR2A, JMJD1C, SPTBN1, CTNNB1, MLPH, EEF1G, DUSP5, HUWE1, IL6ST, ITGB1, FRMD4A, GBE1,
ETS1, B2M, HNRNPA1, LRRFIP1, SYAP1, VMP1, CENPF, TOP2A, BNIP3, TPM3, SEPTIN9, ZMIZ1, BCLAF1, CLIC4, CCNL1, ENO1, HIVEP2, NAV1, VCAN, GPRC5A, MCL1, SET, RPL4, MACF1, DSTN,
EIF3A, PHLDA1, SRSF11, PRELID2, USP47, NUCKS1, ARPC2, MKI67, NONO, RPL21, RPL9, CSNK1A1, EIF2AK2, AXL, RBM39, DNAJC5, UBA6, NFE2L1, RB1CC1, RAI1, BRD2, RBFOX1, TUBA1B, TAPBP, APLP2

Decreased expression (100):
IGFBP3, VIM, SOD2, TPT1, IER3, PGK1, FTL, FN1, RPS24, BICC1, ERO1A, RPL35A, MARCKS, GLIS3, HSPA5, RPLP1, P4HA2, HIF1A, LOC112694756, GPC6, PNRC1, WSB1, KDM3A, HLA-C, RPS4X,
DEK, UGCG, IQCJ-SCHIP1, NDRG1, HSP90B1, TANC2, WTAP, INTS6, RPLP0, GNA13, COL6A3, LMAN1, SCD, PDE10A, RAB1A, HMGA2, RPL38, SLC25A36, GNB1, NEDD4L, CTSB, PJA2, VDAC1, THBS2, TMEM132D,
DCBLD1, FAM162A, AUTS2, ACSL4, SLC38A2, AGTPBP1, IFI16, ACTG1, RPS20, TRPC4AP, CRY1, CAVIN1, COPB2, ZSWIM6, HBS1L, TFPI2, KIF13A, CNNM2, PTPRK, PDPK1, WDR45B, HMGA1, RASAL2, RPL39, ADM,
EIF3H, SAMD3, TCEAL9, TSC22D2, TUBB, ST13, PALM2AKAP2, CYP1B1, TKT, RPL12, ATP6V0E1, SFTPA2, TRIM55, COL6A2, SLC38A1, ASTN2, RAD21, PATL1, SOX5, ERBIN, C3, RNF213, BSG, MORF4L2, ARHGAP12

Gene list: Naproxen_SNU-423
Naproxen perturbation in SNU-423 cell line (Tahoe Therapeutics)
